# DTX3L

Organism: Homo sapiens
Source: CM4AI KOLF21J CRISPRi Gene Perturbation Atlas, Harmonizome

Up-regulated genes (248):
SERPINB5, TMPRSS13, OST4, EPHA5, SPATA4, COX8C, H2BC12L, MS4A6E, BIN2, NAA11, TBCC, PCDHAC2, CCL27, NPIPB9, CHEK1, GDNF, CTAGE4, NTRK1, GSTM5, VTI1B, SPARC, TMEM176B, H4C14, ANXA8, RBM4B,
ZFPM2, SARAF, GLIS3, CR1L, KLK15, FAM3D, CD6, HMGB4, AMIGO1, PIK3R6, SLC28A2, BIRC3, GBX2, ZACN, KBTBD11, SEPTIN12, GPR52, GPR83, SLX1A, SCGB1A1, CNGB1, PRELP, HES2, SLC1A4, PCDHGA11,
BTG4, LINGO2, TLR7, MLN, ICA1L, MALL, TMEM82, LY6E, FMO1, TET1, ADAP1, PRG3, MS4A3, CCL5, IBSP, DHX33, NCR3, ZIC4, ELOA2, NKX3-2, VSIR, ARHGEF6, DRD4, ACKR1, SULT1A3,
IL12A, AMBP, SLC32A1, IDH3A, NAPRT, NR2F1, VSIG8, MSANTD2, COX6A2, TRIM15, PCDHB11, KLLN, GYPB, MAP3K7CL, ZNF69, CYP26C1, CIMIP2A, ALOX15B, FPR1, GAST, INSC, SRGN, MOBP, RETREG1, OTOP2,
SMPD3, SCN10A, KLRK1, LOC124901449, BOLA3, LCN10, TMEM176A, ISCA1, DEFB131B, CABCOCO1, LHFPL6, FOXR1, MYL4, KIF4B, IGFL2, BPIFC, PNMA5, CSNK2A2IP, EPO, CYP4Z1, CBX8, COL6A6, FAM240A, IZUMO4, MCCD1,
PSG8, ITPA, GRAP, MAGED4B, ACAP2, GABRQ, GABRA4, TST, HLA-DQB2, HAPLN2, CFAP210, PRB1, PCDHGA7, TIMM21, PCARE, DRD5, GMEB2, DPY19L4, CHIT1, GNG13, HAMP, EDN3, ALAS2, ANKRD34A, CRH,
ZNF765, C5AR2, SOWAHB, SERPIND1, P2RY6, CHRDL2, LAPTM5, ULBP1, PTGDR2, PRTN3, TNNI2, RGPD2, ACP6, LRIT3, ENTPD3, CDKN2A, KLHDC1, TRAPPC2L, FAM9C, STMN4, MOS, DCAF12, PCDH8, TBXA2R, AWAT1,
HTR1B, HAO2, VCAM1, JPT2, LRTM2, LMOD2, CALHM3, EPX, ANKS4B, CFAP157, RASSF10, TREML1, DUSP12, EMC3, NR4A3, PSG9, TMEM40, RICTOR, C1GALT1C1L, ADAT2, PLK5, C1QL3, MRO, APOL6, SHC1,
PECAM1, VPS37A, TMEM235, UBE4B, UCP1, SIK1, ADGRF1, HDX, SPINT3, INSRR, SMIM31, HNF1B, SCN3A, SLC38A11, ERMN, MTURN, PRH2, TBX3, UNC45B, SNRPF, KCNE4, CARD16, TRAT1, MATK, WFDC6,
RBM45, LMAN1L, ANKK1, TCEA3, SLC17A3, ASB10, CT55, MYCL, OLIG1, PLET1, TNFRSF10A, NLRP8, KCNK4, CEACAM6, GRAMD1B, LOC102724877, SERPINB11, ZNF611, BDKRB1, CACNA1S, OR10A6, RAD51AP2, PTCRA
